Organism: Homo sapiens
Source: Harmonizome dataset NIBR DRUG-seq U2OS MoA Box Gene Expression Profiles (part 2 of 2)
Set type: drug perturbation
Association: gene-drug perturbation associations by differential expression of gene following drug perturbation
Measurement: gene expression by RNA-seq

Decreased expression, continued:
MRTO4 NIP7 EID2 RECQL5 EXOSC7 SLC2A3 SYTL3 WDR33 PTCD3 XRCC1 ADNP2 ATG2A NAA60 CSTF2T SGF29 UACA ULK1 CCHCR1 NOL6 TUBA1C MRPS27 MRFAP1L1 MRPL45 DIDO1 DNAJA2
ATG4B DCAF7 SERTAD3 MAP2K5 TSC22D4 HSPB8 ZCCHC24 ARHGEF19 COX15 TRAIP OSER1 REEP4 TPR MRPS25 OTUB1 PNMA1 PI4KB GOLT1A SRSF2 RPS7 ALKBH4 RPL15 GMPPB C12orf43 COQ9
GSK3A RNMT FUS SNUPN SLC25A44 URGCP AP5B1 RETREG3 FHOD1 PDRG1 CCDC127 POLR3E IRGQ TOE1 AAMP PRAG1 FASTKD5 TUBA4A SF3B5 PEX14 SETD1A HERPUD1 SLC35C1 NFYC GPR162
LRRC42 LASP1 DYNLL1 VAPA TGFB1I1 KANK2 POLR2D HNRNPD SMAD6 DUSP11 CASKIN2 NAGK SERBP1 YJU2 TMPO VEZF1 ZFPM1 IRF3 VMA12 SPATS2 TAC4 MRPL43 SPRYD4 RNASE3 RIMS3
SQSTM1 SLC20A1 PPP2CA ZDHHC7 DKC1 HRCT1 RAD54L2 SRSF4 GLI2 RAB7B PI4K2A RBM4 METTL23 SRGAP2 PLCD1 WDR26 SKA1 ERBIN ZNF749 RMI2 PSME4 EXOSC10 RNF220 GUCD1 KIF20A
PREB SLC1A5 TPM1 SNX2 PPM1D KNOP1 NSFL1C GTPBP3 KCTD2 PTGES3 ZBTB17 NFKBIL1 TLE3 EXOC3 APBB1 TSPYL5 MAD2L1BP GAR1 ZNF787 SIK3 MON1B SRRM5 MRPL9 ATXN7L3B PPP1R8
CREB1 FAM53C TTC1 OTULIN CBX5 DNAJC30 HNRNPA1 TMEM186 SLC25A29 TIMM9 TAOK1 CEP85 OSBP G3BP2 HMCES ZBTB5 TTC23 CIAPIN1 BFAR DDIT3 RBMX MAPK14 TMEM127 OPA3 PPP2R2A
GTF3C4 EMILIN2 CYTH2 VPS33B RANBP3 RPUSD3 MRGBP HACL2 WDR24 FXR1 CCNQ SND1 STIL CSRNP2 SIRT7 TEX264 SDSL HSPA14 MYC DOHH DDX3X STARD8 ZNF622 RPRD2 PICK1
DNAJA3 HILPDA NCAPH CCNK INO80B TPGS1 FKBPL SMURF1 ZC3H3 ZNF580 TMEM250 ELP3 SON EGFLAM SLC12A7 MTG1 OBSL1 BMS1 NAB2 RNF25 CC2D1A QRICH1 PRPSAP1 HPS4 OGFOD1
GORASP2 CTDSPL EDC3 IGF1R MLF2 FUBP1 GART RAB10 NF2 RAB40C REXO4 DMAC1 INKA2 PDE4A UBAP2L TEAD4 NRBP1 LMNA CREB3L1 UQCC1 GFOD2 SLC25A3 NCOA5 RPS3 COQ5
RBM28 LCMT1 KLHDC2 ATAT1 PDLIM7 TNFAIP1 PLK3 CMAS ETF1 PIGC COMMD3 SENP2 IMPDH1 VANGL1 NPR2 ZXDB GOLGA2 METTL4 PIMREG ARCN1 POMGNT2 ZNF609 CXXC5 BRD8 TEDC2
NUP98 HNRNPAB TPRG1L YIPF5 CDKN1B SEC14L1 TOR2A ZNF207 ZNF689 ZNHIT6 NUMA1 KATNB1 MMS19 MKS1 COA7 KRT80 NOP2 EIF3D C15orf61 YWHAG TANC2 CDC42BPA PAFAH1B1 AURKC TBC1D22B
ARVCF TYSND1 MED27 SF3A2 NCAPH2 SCAMP2 ZFYVE26 PPID ATAD5 ANP32A ARHGEF18 CTDSP2 CTR9 SPSB3 CCDC97 ARSI SLPI RRP8 SCAF1 NPRL2 MAB21L4 TNS1 HOXA11 DEGS1 WIPF2
ISOC2 CTU1 MVD KIF7 MAPK7 DTL TRIM3 SCHIP1 MN1 ZNF174 TRIM32 CCDC167 NUDC ANKHD1-EIF4EBP3 TTC9C TEDC1 SACK1H PIAS4 POMT1 ZFP36L1 ELAC2 CALCOCO2 EEF1A2 ENKD1 EAPP
UBIAD1 MTFP1 PCGF1 CBR1 SIAH2 FAM168B SMIM26 VPS37C CDC42EP2 ANKS1A LRIG3 MAP2K3 IVNS1ABP PSMD1 ZNF747 PSPC1 TSLIG3A PRKCZ TSKU LDB2 TRRAP THAP3 NUDT19 ZNF281 DSN1
ABI3 MRPL15 PEX11B BRD4 CDS2 LZTS2 ZNF691 MED12 BCL11A BCL10 INTS14 ALKBH7 DOLPP1 EXO5 PHC2 DCLRE1B ZRANB1 CACFD1 WNT11 PHF13 JUN UQCRFS1 RTL10 THOP1 NAT14
FOXS1 DDX27 HINFP CCS CYB561D2 POLR1E CDC42SE1 CCDC85B BUB3 FAAP24 C1orf50 KIF23 MOB3A USP36 PSMC2 SCRN2 MAVS MAPK8IP1 SUPT6H FEM1B TUBB6 OXA1L SMCHD1 ATF7IP RPP30
ZFYVE1 ARMC6 TTLL4 HS6ST1 SUOX NIF3L1 MRM1 BTF3L4 GGA2 CPTP PRPF19 RAB34 PPP1R9B KIF18B UTP14A SDR42E1 SEMA4C SOX9 TTI1 ACSL3 ZRANB2 TBC1D14 MAEA BUB1 MYD88
UTP20 CCSER2 AHNAK2 MIER2 SNAPC4 LBHD1 HMOX1 IFFO2 PPIL2 POLR2A ZMIZ1 ALDH1B1 PPOX CCDC85C AURKAIP1 GRSF1 MRPS5 TNIP2 ORC6 PSMD12 FOSL1 SMIM3 PLAT DUSP8 IKBKB
ORMDL2 TRMU TP53BP1 PHETA2 DLGAP4 STX6 CDK11B COQ8A IWS1 ABL1 KDM5A TMEM101 ACOT4 VPS33A CHURC1-FNTB JRK ZBTB22 SLX1B BAIAP2 MTMR12 SLC61A1 CENPA EIF3B C9orf85 USP19
CNOT8 TMEM222 HSP90AB1 RAB11FIP1 MPV17L2 SUPT16H SSC4D BET1L ZSCAN2 SFR1 CDAN1 NUBP2 TBC1D10A SERPINB6 EDC4 HMBS NDE1 ESCO2 FIZ1 TBPL1 DTYMK PITX1 BCL9L ATP5F1A CCDC9B
PRKAB1 MBLAC1 ARAF DHX57 AAAS B9D2 HBEGF DBN1 AMMECR1L RND3 DPF2 SEMA4B IFNAR1 ZC3H15 EIF1B RPL13A TNIP1 TRAFD1 KLHL25 TTF1 UBE2T RXRB DVL1 ITM2C MCM5
RPS16 ELMO2 GDF15 AP4M1 CUEDC1 TREX1 LONP1 EIF5B ZNRD2 SLC25A25 ASXL1 EIF2B2 AP5S1 CCDC71 FOXK2 TMEM70 ATG4D ARHGEF11 SPG7 MIGA2 ZNF239 TCHP UCK2 ZYX KANSL2
ERBB2 TIMM29 SLC12A9 FOXP4 ATMIN BCL3 KLHDC4 ARHGAP10 STAT2 AK8 TLNRD1 OCEL1 NES ACIN1 TFG RPL5 DDX42 MLLT1 AIFM2 TMEM184C SLC39A3 ALOX5 ACOT1 THUMPD3 KPNA6
NFIB MOGS PIGW LLPH FANCA SEPTIN9 FBXW9 RNF121 MANBAL AP5Z1 ASB1 RAVER1 LMBR1 BAZ1B IDI1 MSH6 SH3PXD2A CASTOR1 OSGIN1 POGK ANKZF1 PRR5L TRIM5 CTPS1 PTPN1
PPAN-P2RY11 UBE2K RFWD3 KAT7 KLHDC3 ASPSCR1 RNF4 TPRN NPM3 TMEM60 ARMC1 NUDT18 SLC25A28 FIP1L1 EFNA3 ZNRF1 MYPOP THOC6 BAG2 PRC1 COA4 SAP30L LSM6 SLAIN2 CPT2
CRK BRD2 DLST NOSIP SIGIRR C6orf89 SUPT7L FAM47E-STBD1 ISY1-RAB43 ARHGEF17 RMND1 TGM1 KCTD10 BNIP2 NDST1 MT1E RPUSD1 PUM2 LAS1L SCAF4 FLYWCH2 GAS2L1 CBX3 PPFIA1 EIF2B4
DHODH HNRNPK ATP1B1 ZMYM3 TGIF1 DNAAF2 JARID2 PPP1R10 ZNF791 EPOR SPATA2L MLXIPL PPY PPP4C ARF6 TEX10 NOA1 SH3BP5 LTV1 DNMT1 BORCS5 NSMCE3 CPSF7 ADCK2 FKBP4
SRSF6 ASB8 PDGFA DR1 CCT2 EIF4ENIF1 CPSF6 CCDC174 TGFBRAP1 ZNF335 NR2F2 TYW2 ZNF688 PET117 CENPB AMDHD2 R3HCC1 MMADHC TMEM203 THEM6 DCP1B SLC25A17 DENND5A TBC1D25 YPEL3
ZNF529 ZFP36L2 GTF3C1 RFXANK COPS4 MRPL32 EEFSEC ROGDI SRRD AHSA1 PXMP4 TUT1 HOXA7 ETV2 SMAD5 CUL4A PDCD10 LOC102724023 TM4SF1 CDV3 METTL1 PRR14 DNAJC21 MPLKIP PHF20
RSPRY1 GDI2 GALE RCCD1 TXNRD1 KNSTRN CUL1 KIAA0232 RUNX2 ZNF394 TRO LRWD1 BRD1 NEDD9 ENC1 TOMM40 AATF URB2 RPTOR NAA20 ZKSCAN2 C6orf136 LDLRAP1 FZD5 RPAP1
FBH1 ELP6 LYSMD4 TP73 SDF2 TIAM2 RBM48 GEMIN6 THAP8 UBE2N NAT10 CSNK1G1 SPACA6 ZBED8L SUGP2 NFATC3 ASAP1 ABHD11 POLL FAHD2B ZNF384 GINS1 ZFAND5 HMGCR DGCR8
BRICD5 ING3 AKAP8 GLYCTK LY6K PWP2 TP53I3 KRI1 SMC4 ARHGEF7 NDFIP1 ZBTB42 RAD54L ST6GALNAC5 MRTFA KLF6 ATN1 STRIP1 HEATR6 DAGLA CELF1 EIF1AD MFN2 HPS6 SRI
ZNF599 CSTF3 SYNRG EPN2 SRRT KCNG1 UBTD1 CDK1 EPHB6 DAB2 CNBD2 SV2A SYDE1 MYO18A TRIM11 AIFM1 AUNIP ZNF526 SYNGAP1 MED21 EEPD1 DDX39A KDM4B FBXO5 UAP1
E2F6 FN3KRP PLEKHM1 BCL2L12 SARS2 COPS2 RPL10L AIMP2 CDYL PHETA1 MYO9B SPC25 RELL1 GMNN SLC25A4 NKX2-5 STRN4 GTF3C3 TMEM187 LONP2 FTO ARRDC1 KIF2A USP1 TINF2
INHBA MAGED1 POLR2B FAM193A UNC119 CRMP1 ACOT2 RACK1 KIF11 OXSR1 RBBP5 RNF187 NISCH WDR55 HNRNPM TIMM17A DDX51 LGALSL DALRD3 RAD21 RPL4 HOXC11 RRAGC WHR1 ATXN2
SKI DDAH2 TUT4 APBA3 SART3 ACOD1 PSMA5 COPB1 PCYT2 CDKN2C KCTD15 SRP54 C1QTNF2 UMPS HYLS1 PXDC1 RABGAP1 GRIPAP1 SDAD1 ARHGAP35 RAB11A CREB3L4 TCF15 IKBKG NUDCD3
HMGXB4 BIK FOXF2 EP300 TEFM AFDN BRD9 RAB20 TBC1D2 NECTIN4 RMND5B JOSD1 ZNF827 SLC6A9 VGLL4 NMT1 PEX16 SS18 TOP3A MINK1 METTL3 MED10 SGTA MNT LIN9
SH2B2 CDR2 RELB ERVK3-1 PACSIN3 TCF25 MOCS3 NDEL1 COQ10B TNNT2 MAT2B SH3D19 HSDL1 DHX30 UBQLN1 ANKRD13D POLR1B RGS10 FLT3LG GATD1 LENG1 KIAA1217 LRRC14 PYCR3 ERLEC1
TELO2 HMGCS1 COG8 DTD1 UBR5 TERF2IP RAB5IF RP9 THG1L RUFY1 ZNF473 CNKSR3 ZNF22 WDR70 IGSF9 HMGCL ZNF410 RNF24 ENDOV HDAC5 IQSEC1 EEF1D RAB14 ZNF496 OTULINL
PTPN18 PLIN3 DGCR2 PPP6R3 NIPSNAP2 SPTLC2 CHCHD3 RAB2A NCKIPSD TCEAL8 SYF2 CDC25B SCO1 REST ARRB1 GPRC5C MTMR3 PATL1 TRA2A TULP3 PTCD1 MRPL38 ANKRD54 MAX DENND4C
PGF OSGEP RBM39 SF1 TUBB4A DCAF16 PPP4R1 PEX39 SLC9A3 DCBLD1 ASH2L TLCD3A LMNB1 NACC2 TMUB1 MISP SFI1 WNT5B C2orf42 ZFYVE27 EIF3F ZNF133 MIA3 PMPCB CIRBP
TMEM92 ZNF90 CLUH ZNF24 DDIAS KBTBD2 FBXL18 KHNYN TENT4A C1orf35 VPS39 SLC66A1 FNBP4 AQR BMERB1 SPEG SYVN1 ARFRP1 MYBBP1A SMARCA4 ZSWIM8 TERF2 PNRC2 SYTL1 RXRA
WWP2 MED20 MARK3 FANCG RILPL1 KLHL22 CGGBP1 DUS3L CDC27 SPOUT1 FLYWCH1 PIP5K1A ABCB9 ZNF821 GPR39 COG4 U2SURP COASY TBC1D22A ERRFI1 RAB6B PA2G4 TOP3B TUBGCP3 TLK2
ZBED1 UTP18 CCNO XRN2 PNN RAB21 SETD2 MXD3 SPHK1 FAM110A SPRYD3 WBP11 RNF20 SLC10A3 CCNL2 MPG ZNF706 NCF2 HR NOL7 CWC15 CTU2 INTS11 RBM4B ARFGAP3
SOX17 ZDHHC18 OSBPL5 PDK2 ABCF2 TRABD NSUN4 MCAT PLIN2 ZC3H14 SPAG5 BORCS6 PTMA TMEM138 LAMTOR4 ZNF516 RGS12 ANKRD11 PUM1 UBAP2 HOXC13 ZWINT ELAVL1 TRIM26 TNFRSF10B
KBTBD4 USP47 PRKCD GINS3 SEMA4D PRRC1 UTP3 STRADA ADCK1 FOXO6 TWIST2 C8orf58 TMEM51 GMPR2 POLD4 DUSP18 PURB GLS2 CCNJL GIGYF2 TJAP1 C1orf174 BANP C11orf71 WDR91
MARK4 PKNOX1 SIK2 MIMS1 CHST12 ELFN1 DDX11 LIN7B NECTIN2 PSMD9 DHX34 ZSWIM1 TUFT1 RCC1 YY1 FAM174C PISD DAND5 DIRAS1 GTPBP4 ZNF707 C4orf46 DHX15 PYM1 STRN
C19orf73 PSMD14 RAB11FIP4 TTPAL NR3C1 CCDC86 MDFI ZNF71 EPHA2 ZNF263 MFHAS1 PHLPP1 CHST6 SLC25A15 ACADS ZSCAN32 CNNM2 WRAP73 CTNND1 VPS37B LRFN4 OTUD3 CASP4 TRIM41 BMPR2
FBXO11 IER5 ZER1 VPS28 IFNGR1 NLRX1 NDUFV3 ZC3H12A PDP2 SACK1D ZMYND8 SIRT6 TMEM200C NT5C2 ABHD10 IQCC DPH5 MED14 CCM2 DDX6 RSRC2 ADGRD1 PRPF38A TECPR1 AGFG1
SYT17 PRRX2 FAAP100 DIPK1B WDR48 MAP3K14 SSBP3 YTHDF3 HS1BP3 EIPR1 ZNF671 LANCL2 VMP1 WDR25 SLC26A6 DHX37 GPANK1 AHNAK DNM2 SPECC1L STAM2 UBL4A TNKS2 PIK3R4 SFMBT1
RRP9 TICRR SUPT20H WDR27 TRADD WDR6 NCBP3 MON1A MPHOSPH10 PPRC1 ANKRD50 DSTYK LRRC41 PRPF3 RECQL4 TBC1D17 MASTL PLEKHO2 NFX1 CDC123 MLPH WTAP ZBTB24 CHMP4B HNRNPH2
PHLPP2 NOL11 FXR2 BEX4 SFT2D3 TBC1D20 ZNF134 COG1 PBK CHSY1 RNASE12 GJB3 RNF166 BRD3 ARHGAP31 RAP1B MED15 MAF KLHDC10 TCEAL4 CIC BTBD7 MAFG PIP4K2C SEPHS2
NCOA3 CCDC93 SRPK2 ADORA1 GNPTAB SIL1 RASSF4 SOX18 NANOS1 TP53BP2 ARL17B ARAP3 NUP85 HMBOX1 MRPS35 RNF145 LZTS1 SUGP1 TRMT10C MVP MRPL13 AKIRIN2 ZDHHC5 PPP1R35 SHMT1
LAMA5 TICAM1 CSTF2 SLC25A32 NADK2 NOVA2 NXN SACK1G SQLE TULP4 DNMBP FOXA2 GRPEL2 TMEM39B EPHB4 ARMCX2 HOXB13 LEPROTL1 ZNF598 CFAP298 VPS4B BRAT1 ZNF260 DDX28 RITA1
UBLCP1 PRMT7 TIPIN ZSCAN22 ING1 PLAA NOTCH2 CBX8 CDK9 WEE1 IMPA2 TIGD5 ANAPC1 TRIM39 MRPL40 DDX55 SLMAP FAM168A RPRD1B CPSF3 PDCD11 ADO MEAK7 ZSCAN9 RNF44
ANKFY1 CCDC28B SULT1A4 PLXNB2 ABHD8 BCL9 SMCR8 PIP5K1C MNAT1 ACTR5 MAGEA11 TCEANC2 GATAD1 MEF2D ACYP2 KIF5B RHPN2 TGFBR2 ETS2 LMO1 DOLK MAGEH1 HMGN4 KAT14 RNF139
CBFA2T2 HMX2 SATB2 POLR3A CYTH1 USP37 CDC42SE2 FITM2 GTF2H4 CKAP2L BNIP1 ARGLU1 ABTB1 DROSHA DUSP7 TGIF2 TSPYL1 COG5 ALKBH2 STX18 CYTH3 SERTAD2 MLLT11 ACCS GFER
FAT1 EIF2S3 FBXL3 RGMB GTF2F1 NSMCE4A RHEBL1 CCDC24 SLC12A4 ZNF549 MTREX CPSF2 GMEB2 RUBCN SUPT4H1 CYB561D1 MAP2K4 AFTPH VAPB ARMCX3 ATXN7L2 HERC1 SMAD7 BAG3 TRAK1
GPATCH3 DGKA MKRN2 ENDOG CCDC34 PIAS3 CENPT YRDC CENPW BOP1 RASGRF1 MPP3 ZSCAN21 PRRC2A RBFA NELFB SLC25A38 CDKAL1 NOP9 PLPP1 RIC8A ADAT3 GTPBP2 TRMT6 ZNF768
HERC4 HMG20A NRAS RTKN SLC27A4 RDH13 SP6 BLM ZNHIT3 TMEM121 DGAT2 WDR62 PIGV CXCL14 BLVRB FEM1C RNF115 EPM2AIP1 PRMT5 ZNF282 TSG101 RHOBTB1 METAP1 KCTD21 DEAF1
LRR1 ERCC6L2 NOL3 SLC20A2 SLC35A5 HSPA4 BRCA1 CELSR3 TBC1D13 RBM6 GLOD4 ZFHX4 SLU7 EML4 TEKT4 CASP7 MOGAT1 PER3 SOS1 ORC5 DDX50 HDDC3 PSD4 SUFU LETM1
EMC9 HNRNPR PTP4A3 ENTPD6 CDC25A MCM10 TMEM41A ACTR8 GIPC1 TMEM140 RBM22 PPP2R5E ZBTB48 AP2A2 CTC1 ZBTB35 KLF16 CC2D1B KAT6A SEC13 SYS1 SAYSD1 TRIP11 RACGAP1 RAB3GAP1
COX10 MRPL35 TMEM80 SIPA1L1 TMEM69 PNMA2 BET1 ZNF627 AMPH PRPF38B ZNF451 PDCL ALDH3A2 OSBPL2 STK11IP PSMF1 PBX1 COMMD2 TANGO6 DHX35 WFS1 TTC5 YEATS2 TMEM18 SLC46A1
ZNF623 MSTO1 ERC1 DGKD S100PBP BLOC1S4 MEX3A GLI3 USP25 MTMR4 STK38 TIFA FNIP1 RTKN2 ANKRD17 UNC119B ARHGEF10L MCM3AP TRIM68 EIF4G1 ANKRD2 PIP4K2A ATG16L1 CTTNBP2NL SCFD2
FBXO31 CACTIN KMT2E FUT1 TOP2B POLR2K POLR1A F2R WDR59 NOC4L RSBN1L SWSAP1 PALM3 KCNK1 ZMAT5 IPO7 CCDC107 ERN1 POLGARF TDRD3 PTPN21 SLK SHQ1 KLHL36 BMP7
WASHC1 AKAP9 MIIP ASH1L TRUB2 AFF4 PHRF1 LGALS8 CASTOR2 PHF21A SLC25A13 RDH14 SLC29A2 FYN VTA1 ELOVL6 SBNO2 RHBDF1 LRRC75B NKX3-1 RPEL1 TSLIG2 PRKCQ PARD3 SEH1L
FBXO21 ELOVL1 AZIN1 FANCC ATXN7L3 ZNF446 GP6 PRRC2C FBXW7 TRIM45 ZNF667 FBXO28 WNK1 DBF4 CNTROB MFSD2A LPIN1 SMYD5 CALCOCO1 POGZ FNTA INO80 MECP2 DCTN6 NCALD
TRIM56 CENPI QSER1 NOP56 CCDC134 ABL2 TREH CATSPERH BLVRA POM121C TMEM53 NRIP1 ANLN RANBP17 MALT1 ZBED3 RAB5A DYRK2 HMGXB3 HELZ GATB IL18BP MSL1 ZNF662 TMEM167B
PPP1R37 CSNK1G3 COMTD1 AMBRA1 GPSM1 NUP153 ZIK1 MPHOSPH9 CENPE MICALL2 HAT1 MPZL1 PPP1R11 PDCD6IP HERC2 TMEM201 BCL2L11 CTNS PPP2CB HSPH1 HSPB2 IRX3 TAOK2 FGD1 GLRX
NRF1 PDGFB NIFK GABPB1 SLC35E2B SAP30 CRTAC1 LENG8 IMMP1L RAB3IL1 ZC3HC1 THUMPD2 DPP3 C1orf52 BCORL1 EXOC2 ERCC6L NCKAP5L UPP1 SLX4 NCOA4 SNX5 HEBP1 EED HEXD
ZNF644 MICAL3 PRR14L PHLDA1 RASSF1 KIF3C ZDHHC24 LRRC20 PER1 NLE1 MTG2 ZNF250 IBA57 VPS26C GLCE RAD9A HCFC1 GAPVD1 ZNF35 ZBED5 VIRMA IPPK DEPDC5 CCDC120 SLC67A1
PYDC1 HAUS5 ING4 TK2 DNTTIP2 ZNF16 SH3RF3 STAM MAPK12 TXNL4B DISP2 CASP9 FAHD2A MED13 MTUS1 SYT12 GADD45A MAGI1 ZBTB3 SPRED2 CENPVL3 NUAK1 UBE2H MSANTD4 VARS2
HSPA9 PATZ1 NDUFS7 PIDD1 SRPK1 INAFM1 AAMDC GOLGB1 INCENP BIRC6 HSD17B7 EPC2 MED11 RABGGTA WDR5 TLE1 TXNL1 EXOSC3 CDKN3 RNF185 EME1 TEAD3 NR2C2AP USP11 PPP2R2D
ZNF740 GIGYF1 CKAP2 SH3RF2 FKBP15 RAB3GAP2 WNT5A GPBP1 EMG1 ZNF584 UBQLN2 ZNF766 DIP2B SIRAL1 EID2B MUC4 TAB1 GTSE1 WIPI1 NSA2 FAM50A RIPK2 DIPK1A PTPN3 SDR39U1
MED7 CLTCL1 PCNX4 ZNF75A MAP3K9 COG3 MESP1 RAB9A NR4A1 DCAF4 NR6A1 PRR36 AP5M1 GNAI3 FAHD1 TIAL1 RNF213 LINS1 EIF4A2 SAT2 PHKG2 SIX5 SOCS4 RANBP9 AEBP2
PRR5 RABL3 LRRN1 DDX10 SH3PXD2B MBD5 TMED1 ZNF561 CWC25 TPD52L2 ZIM3 PRIM2 ZNF586 GDAP2 CRADD UIMC1 ARL4A GATA4 STPG1 ZNF79 TTC31 ZHX2 NT5DC3 CUL7 TRIM7
FBXO2 GSPT2 ACYP1 POMP FAM114A1 TBC1D4 RFX1 DBNL WAPL INTS7 SHB HSF2 NUB1 HEXIM2 POU2F1 PPP5C VLDLR RAD17 MCMBP SGO1 AVL9 UBE3A NRBF2 DDX39B RBCK1
PIF1 TFCP2 TBC1D24 FARP2 NPIPB5 SEC22A ORC3 DEDD2 ZNF775 CHD1 ADGRL2 ADORA2B DDX1 TRAF6 SRP19 PAK4 PFKFB4 PTCH1 TSPAN1 NAPG PITX2 CEP72 PPP2R5B RASGEF1C STK10
YIF1A PDE1C NEK2 DCAF5 HOXC10 STK17A TMEM214 TUBGCP5 PRMT6 SETX ZNF12 B4GALT3 MYO18B NR1H3 ATPAF2 UBA3 SMIM1 GGA1 GPATCH8 NUP160 YOD1 ZBTB7A CRTC1 INHBE VPS37D
KIF24 FAM43B LCK MOAP1 RAB43 IFT38 NAF1 FAM193B MLLT6 SMNDC1 ACVR1 INPP5F NFYA ZNF503 C2orf68 ZNF2 INO80E PPP1R13B DST TIAM1 TARS2 LRRN2 ARG2 CPPED1 KIF15
NPM1 YTHDC1 HERPUD2 CLSPN CDK13 RASGRP2 EEF1E1 TSEN34 CLIP2 TBP MAU2 DDRGK1 DCAF1 ABHD13 SMARCA5 DHX36 ECT2 RPP21 CAMSAP2 DCUN1D2 ARID3B MMP14 DSEL SNCG CDK5R1
NAP1L4 NEIL3 DOC2A DCAF15 DHX33 PILRA PRRC2B TSLIG3B TGFBR3L DTX3L ZNF444 BAIAP2L1 ACTG1 GTF2B PGM3 PANK3 CDYL2 ETV6 AKAP1 BCS1L HMGB3 MAK16 APH1B ELMOD3 MORC2
ZC3H10 DENND4A NANP ARFIP1 CHCHD4 CAPN10 HNRNPUL2 GTPBP8 MIDN MTFR2 BPTF LIN52 THNSL2 PARG KDM2A ZNF641 GOLGA1 ARHGAP29 GTF2H2 RPUSD4 MRNIP RHOT2 DHRS4L2 CREB5 PPHLN1
ZDHHC14 PRKCH ZNF146 RBM7 ELP5 GNAL BHLHE40 GOLPH3L ZPR1 SPRED1 LRRC4C GON4L MAP2K7 ZBED4 C5orf24 RIPOR2 UHRF1 ANO8 RBFOX3 JPT2 C19orf44 SACS DHRS7B ZNF189 FUNDC1
EXOG MCU TMEM248 CORO2A BCLAF1 GGNBP2 NKAPD1 AGFG2 ADORA2A TOR4A RUSC2 U2AF2 C21orf58 ABLIM1 HOXD9 SLC2A10 MOCS1 PARP9 LARP4B RRP15 PPP6C ZNF33B TRIM62 NSUN2 DDI2
NEURL1B SPC24 FLAD1 MRPL37 NLRP4 PEX3 PPP2R3A DERL2 ZNF830 KCTD6 COPS7B EPS8L2 HOXC6 NAA30 CAND1 MVB12A CEP97 ANKLE2 SIRAL2 INPP5D GOLGA4 SCAF8 SNRNP35 QRSL1 MZF1
SLC30A3 BLACAT1 GUCY1A2 DONSON DCUN1D3 RBBP7 DHX16 RIPOR1 TMEM184B ST20-MTHFS SMAGP RMP64 CRKL DPF1 SNAP29 HYAL3 CRYBG2 PRICKLE2 EHD2 GLP2R PRR12 PDSS1 MGRN1 NDUFAF4 PSMB5
FAN1 FAM187A VGLL2 IDH3A SLC7A5 FAM222B COIL CHST1 CLASRP FAM185A NUAK2 STX17 HSPD1 FANCF NRTN ALS2 USP5 MAF1 TXNDC9 TADA2B RSPH9 ADM2 GMPPA STK17B KIAA0513
DDX20 AP4B1 SRF MED29 STON1 ATXN1L RGPD8 DCBLD2 GSN TIGAR SLC33A2 HERC6 ZNF488 ING5 MAMSTR TAF3 SNIP1 SLC41A1 ZNF770 DISC1 UTP11 ACSF3 PLEK2 TP53INP1 SNX18
ZNF343 TASP1 ALAS1 PALM CEP250 AXIN2 SERPINB8 NELFA SCRN1 KIF1B SF3B1 AMOTL2 SMAP2 UBA5 ASTE1 ICE1 ELFN2 STX4 HEG1 TBX15 ZNF783 RAB30 BAG5 TEAD1 NKX3-2
DOK7 GALK1 MAP3K3 UBE2E2 MYNN MED25 RPL39L PWWP2B OSGEPL1 NRXN2 ZNF414 FNBP1 BTRC TRIM25 DHRS1 ATF6 MAML1 RBMXL1 NDC80 SNRNP48 EHMT1 MMP24 RTL6 CNNM4 PUSL1
CFLAR FAM117A VRK3 RUNDC1 WDR81 ULK4 LBX2 LRRC45 ITPRIPL2 SRC AACS MEX3C DEDD DOT1L ZDHHC6 NABP1 DYSF QTGAL HECTD4 MC1R DDA1 LMBR1L CFAP73 TSR1 PPCS
RDH11 MOB1A VPS26B CCDC184 PTGES2 ZNF275 NLRC5 OSBPL7 SNPH SRCAP RGMA CEBPD MYO9A VPS41 SETDB1 ZNF438 AREL1 ZNF248 DYRK3 NUP54 CLASP1 DCUN1D4 PLIN4 MBD1 VIPAS39
TESK1 VPS8 C1orf159 POLK ZNF404 WRNIP1 UBOX5 A1BG ACTL6A XRRA1 INPP5J ANKRD13B MTOR ARHGEF35 MAP4 SPIN3 ZCCHC10 RLIM LEMD1 OBSCN MB21D2 MUS81 ZFP82 NUDT4 MICALL1
ILF2 SUN1 CEP57 PLXNA3 TCEAL6 PSMD13 WDR37 PPCDC ZNF704 ARHGAP11A ATF7IP2 ATL2 SLC29A4 GGTLC2 FAM78B KAZN WDCP NPIPB15 DGKQ POLR3K TLR4 NBPF1 TMEM116 SLC35F6 WHRN
ARFGEF2 BTN2A1 HUNK BHLHE41 MTERF1 POLR3C AGAP6 OGA WHAMM MRPL50 ZNF850 CMIP UNC50 MIB1 KLHL42 PPP6R1 MMS22L ATP23 CLPX ARL6IP1 ZNF814 LYPD1 ARMCX5 INSIG2 COL27A1
PBDC1 IKZF5 ZNF652 CASK STK24 LRRC1 TMEM170A VAMP1 MEIS1 ZKSCAN5 CTIF ASB13 DNASE1L2 ZNF26 TGFB2 IFT22 NUP133 OSCP1 CHML B3GNT4 PSMC5 KLF13 CABLES2 CYP2R1 SCAMP3
ZCCHC14 KIAA1143 KRABD3 SSBP2 CCDC126 SLC35E4 ZNF205 ILF3 SPTBN5 TTC4 GSKIP RCOR1 PPP3CC OAZ2 MPHOSPH8 RPL6 LCMT2 NFIL3 CEP131 GEMIN2 METTL27 RBM25 TRIB1 USP13 ZNF514
KLF12 POMT2 LAYN CRYAB PCK2 SIX1 TCF7L2 FAM217B DTX3 GAK RGS19 POMZP3 ENTPD4 KDM2B ZC3H18 CCDC77 CDC23 MAPRE1 METTL16 SNAPC1 EGFL8 STARD5 KIF26A ISG15 NELFE
TBL1XR1 RSRC1 ZNF143 MTIF3 CES2 LCTL MMP15 FBXO33 TEPSIN GRB2 HECTD3 C3orf38 PHF6 DLC1 PTPRR NUP43 SHROOM3 ANGEL2 ZFHX3 ADRA1B TCEAL1 KANSL3 KTI12 GMPS TFB1M
SF3B2 PRKCA SCX NFATC2 TMEM63B RALA IFT27 LRRC49 CLASP2 NBAS RAB39B CD72 PRUNE1 CDK8 LMTK3 LMO4 VPS13B RABEP2 CMTM8 PNKP GCLC EIF3M TFAM FLVCR2 DPEP2
HSH2D TTC9 MRPL3 MYT1 FZD1 NAPRT SLC39A13 ABCD1 DAB2IP CCL3L1 METTL17 FBRSL1 ZNF608 TBCCD1 KLC1 SETMAR ZNF234 MLH3 OASL ROCK2 UBE2L5 FBLL1 EIF2B5 SLC7A7 AKIP1
RNF19A BAHD1 SEC14L2 RIN2 HTR1D SLC35E3 LATS1 PLEKHA2

Set: BD-49-MD69_10uM
Dose=10uM, Cgp-60474, CDK2 Inhibitors;Protein Kinase C (PKC) Inhibitors;CDK1 Inhibitors targeting CDK1, CDK2 (Novartis, 644215)
Link: https://pubchem.ncbi.nlm.nih.gov/compound/644215
